BHLHA15 KO MOUSE GSE3644 CREEDSID GENE 785 DOWN
Mus musculus (genes given as human orthologs), ChEA3 benchmark signatures

Content: genes that go down after a single transcription factor is knocked out, knocked down or overexpressed (GEO study)

Genes (115):
SELENOF TSPAN13 GAL HID1 GJB1 PLA2G1B SERP1 PRSS3P1 SPCS1 CST3 FXYD6 P4HB CLPS SERPINA10 AK3 PYCR1 LCMT1 EIF4EBP1 SERPINI2 RHOQ TRAM1 CPA1 PAIP2B SBF2 COL7A1
NUPR1 ATP2C2 DDR2 UAP1L1 CTRC YARS1 CELA2A ATP13A2 GP2 ASNS PTMS DUSP26 PNLIPRP1 GJB2 CRLF1 SLC38A5 ITIH4 KLK1 SUGP1 SRP68 KLK6 BHLHA15 AASS RAB3D COPZ2
CABP2 PRSS1 IFITM3 CTRL ARMCX2 PHGDH SRM SYCN TFF2 MUC1 ZG16 IGKJ1 RPS27L SDCBP SMPDL3A CPB1 S100A16 CHAC1 ALDH7A1 GGT1 NOMO1 CELA3B SPCS3 DYNLL1 FXYD3
CTRB1 ARFGAP3 JCHAIN SEC11C APIP DMBT1 REG3G BCKDK TMED6 ELL2 CELA1 PRSS3 VAMP8 FAM174B SEC61B PCK2 PROM1 SMIM14 EGF ODC1 PNLIP RNASE1 NEAT1 CEL JTB
PYCR2 REG3A SELENOP TRABD GSTP1 PNLIPRP2 FNDC3A GLTP PRSS2 CLPTM1L TEAD2 MSRB1 NUCB2 CPA2 REXO2
